Gene list: Brivudine_NCI-H661
Species: Homo sapiens
Database: Harmonizome dataset Tahoe Therapeutics Tahoe 100M Perturbation Atlas
Description: Brivudine perturbation in NCI-H661 cell line (Tahoe Therapeutics)
Set type: drug perturbation
Association: gene-drug perturbation associations by differential expression of gene following drug perturbation
Measurement: gene expression by RNA-seq

Increased expression (100):
- HSP90B1 (heat shock protein 90 beta family member 1)
- PEG10 (paternally expressed 10)
- HDAC9 (histone deacetylase 9)
- CALR (calreticulin)
- NFKBIA (NFKB inhibitor alpha)
- TRIO (trio Rho guanine nucleotide exchange factor)
- UACA (uveal autoantigen with coiled-coil domains and ankyrin repeats)
- NTM (neurotrimin)
- B2M (beta-2-microglobulin)
- RERE (arginine-glutamic acid dipeptide repeats)
- PGAP1 (post-GPI attachment to proteins inositol deacylase 1)
- PCLO (piccolo presynaptic cytomatrix protein)
- ZSWIM6 (zinc finger SWIM-type containing 6)
- H1-0 (H1.0 linker histone)
- ZNF638 (zinc finger protein 638)
- PTPN12 (protein tyrosine phosphatase non-receptor type 12)
- CD55 (CD55 molecule (Cromer blood group))
- MYO10 (myosin X)
- EEF1A1 (eukaryotic translation elongation factor 1 alpha 1)
- APLP2 (amyloid beta precursor like protein 2)
- RPN2 (ribophorin II)
- EPB41L2 (erythrocyte membrane protein band 4.1 like 2)
- N4BP2L2 (NEDD4 binding protein 2 like 2)
- MAGT1 (magnesium transporter 1)
- MAML2 (mastermind like transcriptional coactivator 2)
- PHIP (PHIP subunit of CUL4-Ring ligase complex)
- MNAT1 (MNAT1 component of CDK activating kinase)
- RPS8 (ribosomal protein S8)
- FBXO11 (F-box protein 11)
- KTN1 (kinectin 1)
- PPP3CA (protein phosphatase 3 catalytic subunit alpha)
- CRISPLD1 (cysteine rich secretory protein LCCL domain containing 1)
- EGFR (epidermal growth factor receptor)
- SAMD4A (sterile alpha motif domain containing 4A)
- FUS (FUS DNA/RNA binding protein)
- ABL2 (ABL proto-oncogene 2, non-receptor tyrosine kinase)
- USP25 (ubiquitin specific peptidase 25)
- GMDS (GDP-mannose 4,6-dehydratase)
- ARID4B (AT-rich interaction domain 4B)
- TPT1 (tumor protein, translationally-controlled 1)
- CCDC88A (coiled-coil and HOOK domain protein 88A)
- RPL28 (ribosomal protein L28)
- DNAJC1 (DnaJ heat shock protein family (Hsp40) member C1)
- RREB1 (ras responsive element binding protein 1)
- POU3F2 (POU class 3 homeobox 2)
- URI1 (URI1 prefoldin like chaperone)
- SMURF2 (SMAD specific E3 ubiquitin protein ligase 2)
- HERC4 (HECT and RLD domain containing E3 ubiquitin protein ligase 4)
- STAT1 (signal transducer and activator of transcription 1)
- DYNC1I2 (dynein cytoplasmic 1 intermediate chain 2)
- FMNL2 (formin like 2)
- DENND4A (DENN domain containing 4A)
- MED13L (mediator complex subunit 13L)
- KDM5B (lysine demethylase 5B)
- USP32 (ubiquitin specific peptidase 32)
- ASPH (aspartate beta-hydroxylase)
- IFIH1 (interferon induced with helicase C domain 1)
- RPL13A (ribosomal protein L13a)
- MTF2 (metal response element binding transcription factor 2)
- AKAP13 (A-kinase anchoring protein 13)
- PRTG (protogenin)
- OSBPL10 (oxysterol binding protein like 10)
- SSH2 (slingshot protein phosphatase 2)
- MDM2 (MDM2 proto-oncogene)
- TPR (translocated promoter region, nuclear basket protein)
- B4GALT5 (beta-1,4-galactosyltransferase 5)
- PICALM (phosphatidylinositol binding clathrin assembly protein)
- SCAF11 (SR-related CTD associated factor 11)
- FAT1 (FAT atypical cadherin 1)
- PHF14 (PHD finger protein 14)
- PABPC1 (poly(A) binding protein cytoplasmic 1)
- GREB1L (GREB1 like retinoic acid receptor coactivator)
- RPL37 (ribosomal protein L37)
- GBE1 (1,4-alpha-glucan branching enzyme 1)
- CHD1 (chromodomain helicase DNA binding protein 1)
- RAB3GAP1 (RAB3 GTPase activating protein catalytic subunit 1)
- FBL (fibrillarin rRNA 2'-O-methyltransferase)
- BBX (BBX high mobility group box domain containing)
- ANKRD12 (ankyrin repeat domain 12)
- EFNA5 (ephrin A5)
- PITPNC1 (phosphatidylinositol transfer protein cytoplasmic 1)
- YES1 (YES proto-oncogene 1, Src family tyrosine kinase)
- BRDT (bromodomain testis associated)
- PDIA6 (protein disulfide isomerase family A member 6)
- EZR (ezrin)
- AGO3 (argonaute RISC catalytic component 3)
- BIRC6 (baculoviral IAP repeat containing 6)
- CSNK1A1 (casein kinase 1 alpha 1)
- UBE2H (ubiquitin conjugating enzyme E2 H)
- OXR1 (oxidation resistance 1)
- FNDC3B (fibronectin type III domain containing 3B)
- DDAH1 (dimethylarginine dimethylaminohydrolase 1)
- OSBPL8 (oxysterol binding protein like 8)
- SIK3 (SIK family kinase 3)
- CNNM4 (cyclin and CBS domain divalent metal cation transport mediator 4)
- LRP12 (LDL receptor related protein 12)
- XIAP (X-linked inhibitor of apoptosis)
- DSPP (dentin sialophosphoprotein)
- PRAG1 (PEAK1 related, kinase-activating pseudokinase 1)
- RASAL2 (RAS protein activator like 2)

Decreased expression (100):
VIM CTNNA2 HSPA5 ADGRL2 COL3A1 HSP90AB1 TMSB10 AHNAK NPM1 COL11A1 UBC THBS1 RPS27A CSMD3 CDH6 EMP1 CADM2 CAMTA1 BAZ1A SRP72 PTGES3 TSC22D2 GAPDH PARD3B HNRNPU
COL1A2 CCT5 DMD ADGRL3 CDH10 RBMS3 S100A10 PCBP2 ITGAV MARCHF6 STAG2 NRG1 NEBL KDM3A RALGAPA1 ANXA2 CAP1 RPS21 MATR3 MYL6 BACH2 ANK2 RTN4 SERBP1 RHEB
HSP90AA1 ROBO1 ADGRG6 HMGB2 HCN1 SET TFRC CAPNS1 DNAJC5 PCDH9 SNRNP200 ARB2A TPM1 WDR43 LRRC4C MARCKS YWHAZ PSMD11 USP9X HNRNPH1 LRMDA HNRNPC FAM168B DRAP1 TNFRSF19
HS3ST5 SUPT5H SNX6 TAF1 EIF4G2 GNAS TUT4 TAS2R14 SFPQ CBX3 NUP155 CACNA2D1 SMYD3 MMP1 STIP1 GLO1 ATP5F1B SFRP4 PTMA CTNNA3 TMSB4X HNRNPDL SIPA1L3 APP UTY
